Organism: Homo sapiens
Source: CM4AI KOLF21J CRISPRi Gene Perturbation Atlas, Harmonizome

Up-regulated genes (230):
ABCG5, ACR, ACVR1B, AGER, ALAS2, ALLC, ALOX5AP, ANKK1, ANKRD34A, APOL1, ARL14EPL, ARL6, ATOH7, ATP2B3, B4GALNT1, BATF, BBX, BCLAF3, BEND7, BEST3, BHMT, BRME1, BST1, BSX, BTG1,
BUB3, C11orf16, CABP4, CALHM1, CALHM3, CAPSL, CCIN, CCNYL1, CD19, CD79A, CD80, CD8B2, CDSN, CEMIP, CFAP99, CLEC4G, COL6A6, CPSF4, CR2, CRISPLD2, CTBS, CTU2, CUL7, CXCL16, CYBB,
DAND5, DBH, DEFB135, DLL4, DMGDH, DRC9, DUOX2, ECM1, EDN3, EGR3, EPHA1, ERP44, EYA2, FAM186B, FAM217A, FBXO47, FIMP1, FNBP1L, FNDC8, GATA3, GCSAML, GH1, GIMAP4, GJA3, GMNC,
GP5, GPR132, GPR52, GPR61, GPR62, GRHL2, GRIA2, GUCY1A1, GUCY2F, H2AC1, H3-5, HAVCR1, HENMT1, HMBS, HMX3, HNF1B, HPCAL4, HTR6, HUS1, IFFO2, IFITM5, IGF2, IL21R, IMPG1, INSRR,
ITGA8, KCNE3, KIAA1614, KIF4B, KLHL33, KRTAP6-3, LEF1, LEMD3, LILRA6, LIPN, LKAAEAR1, LPAR5, LRRC25, LRRC4B, MAB21L2, MAP3K13, MEX3D, MIER2, MKNK2, MOB3A, MYOCOS, NARF, NDUFB8, NEU4, NEUROD1,
NGB, NOL9, NPFF, NPFFR1, NRAP, NUDT18, OASL, OR10V1, OR14A2, OR2AT4, OR52H1, OR56B4, OSGIN1, P2RX3, P2RY2, PCDHB15, PCDHGA11, PCDHGA2, PCGF1, PDZD9, PFN4, PHF3, PI16, PIGX, PKDREJ,
PLAU, PLB1, POLR2H, PPDPFL, PPP1R14D, PPTC7, PRB4, PRR15L, PSEN1, PSG8, PSORS1C1, RAD9A, RAET1G, RAX, RGS10, RIPK1, RLN3, RNASET2, RNF25, RNF7, RNH1, RXFP2, SCAMP5, SCGB1A1, SERPINB4,
SIM2, SLC10A2, SLC10A4, SLC11A1, SLC22A13, SLC25A53, SLC38A11, SLC46A2, SLC4A1, SLC6A13, SLC6A7, SMUG1, SNAP47, SOD2, SOSTDC1, SPARC, SPATA22, SPINT4, ST6GALNAC2, STAP1, STOML3, STYXL2, SULT2A1, SUN3, TACR2,
TBC1D31, TECRL, TEN1, TEX55, TGIF2, TIMM9, TM4SF19, TM4SF4, TMEM100, TMEM151A, TMEM156, TMEM35A, TMPRSS15, TMPRSS3, TNFSF4, TNNI1, TP53I11, TRIM15, TRPV5, TSPAN32, TSSK4, TULP1, TULP2, UBR2, VHL,
VSX1, XKRX, ZNF184, ZNF410, ZNF568

Silenced gene: METTL26
